Screen: Cell-essential genes in HCC1937
Species: Homo sapiens
Database: BioGRID ORCS
Description: Genes with a Scaled Bayesian Factor (BF) greater than 0 were identified as fitness genes (hits) for this cell line in this CRISPR screen. The modified BAGEL analysis computed gene-level BFs by the sgRNAs by averaging them instead of summing them. A 5% FDR threshold was used.
Cells: HCC1937 (Mammary Gland Tumor Cell Line)
Setup: Timecourse, 14 Days
Phenotype: cell proliferation
Library: Human CRISPR Library v.1.1 (CRISPRn, knockout, Cas9)
Format: Pool, negative selection
Genes scored: 17995
Analysis: BAGEL
Hit criterion: Score.1 (Bayes Factor) > 0.0
Study: Behan FM (2019), PMID 30971826

Hits (1183):
FAM86B1, RPS7, H2BC18, PSMB6, RPSA, DHDDS, RPL8, RPL6, RPL32, RPS12, TSG101, PSMD3, RPL19, NEDD1, ORC6, UBE2I, SF3B1, MED11, TICRR, EFTUD2, RPS15, CSE1L, GPKOW, PPIL2, CCT3,
PMPCA, THOC2, CCT4, POLR2B, MED6, RPS20, RPA3, CCT6A, POLR3F, KIF11, DNM2, IGBP1, RGPD6, VCP, RPAP1, COPB1, SRSF2, RPL31, ATP6V0D1, RPL23, ARIH1, RPS21, RRM1, LSM2, RPS19,
GTF2B, NAA38, PSMA3, PLK1, SMU1, POLR2A, POLD1, XAB2, SF3B4, POLR2F, NEDD8, PSMB3, RBX1, PUF60, MAD2L1, RPL37A, NPIPA5, CTDP1, ATP6V0C, WEE1, VPS25, UBL5, TMA7, SRP54, SNRPG,
SNRPF, SNRPE, SNRPD3, SNRPD1, SNRPA1, SNRNP200, SF3B5, SF3B3, SF3B6, RPS28, RPS18, RPS14, RPL34, RPL21, RPL18A, RPL15, RPA1, RAN, PSMB4, PSMB1, PSMA6, PRPF38A, PRPF19, POLR2C, SNU13,
LSM5, HSPA9, FTH1, EIF4A3, ECD, CDC27, BCL2L2-PABPN1, RPS29, RPL3, RPS4X, CPSF6, NARS1, LCE1E, DEFB114, POLR2G, GSPT1, GINS1, POLR2H, LSM7, PSMC4, UBR4, IPO13, SPC25, ERCC3, RPL13,
DYNC1I2, VPS4A, EIF3D, SF3A3, CCT8, PSMD6, CCNK, SNRNP27, PSMD12, CRKL, RPS23, RPS3, AURKB, WDR33, DTYMK, DHX9, EIF3A, SEC61A1, HNRNPK, PSMB2, KCMF1, KIF18A, EIF1AX, RPL36, RPLP1,
RRN3, CHEK1, ALG11, KIN, COPS5, PRELID3B, CRNKL1, RPL27A, MAT2A, PSMA5, CLP1, DDX56, DTL, KIF23, BANF1, RPS11, TTC27, CIAO3, CDC16, POLR2E, LSM4, RPL5, TOP2A, PSMC3, RPL11,
CLTC, ATR, ANAPC10, RPS15A, NUBP1, ANAPC1, PKMYT1, COPB2, CDK1, PRPF31, EIF3B, NUP160, ALG1L1P, PCNA, ADAR, H2BC3, ESPL1, HMGCS1, DONSON, FAU, ABCB7, PSMD11, PPP1R12A, RPL7L1, ERH,
NSF, CDC7, TSR2, CHMP2A, POLR1F, SEM1, SRP19, SRSF7, SRSF3, ELOC, INTS11, ABCE1, CDT1, UBTF, GTPBP4, CDC45, LSM3, BIRC5, GTF2E1, RNF113A, PAFAH1B1, GTF2E2, DHFR, USP39, CNOT3,
PRC1, RACGAP1, FBXO5, NRDE2, PHAX, SPC24, USP37, SNW1, INCENP, RUVBL2, CDC20, RBM14, EIF2S2, BCAS2, MTBP, MED31, MCM7, USPL1, CTR9, TUBB, ACTR2, PSMB5, HINFP, IK, MCM3AP,
VPS37A, RANGAP1, AQR, PRPF8, RBMX, CDC23, CHMP6, RTF2, DUT, NUTF2, STX18, SNRNP25, YARS1, SSU72, EEF2, PTPN23, ALYREF, VPS28, PSMA7, U2AF1, XRCC6, PDCD7, UPF2, NCBP1, ZCCHC9,
XRCC5, POLR3A, INTS7, AKIRIN2, INTS9, ATP6V1B2, SRSF1, SF1, DHX15, POLR2D, PSMA2, SARS1, PRIM1, CPSF3, NKAP, ANKLE2, DARS1, POLR2K, SFSWAP, ORC1, ISCU, DDB1, SUPT5H, CKAP5, CSTF3,
TRAPPC8, COPS2, PFDN6, TTC1, RPL23A, LARS1, RPL18, MED28, DDX18, KAT8, RPS2, RAD51, TPX2, TUBA1B, ATP6V1C1, SNRPD2, SART3, PPWD1, SCFD1, RPL14, UROD, COPA, YJU2, CCT2, PSMD14,
MED4, RBM22, TUT1, UPF1, SNF8, PSMC6, RFC5, PRPF3, URI1, TXNL4A, NUDT21, BUD31, KNL1, DNAJA3, TPR, PGAM4, PSMB7, PTPN11, PSMD4, CCNA2, EIF2B4, HNRNPL, EIF2S3, COPS8, H2BC7,
SUPT6H, RAD21, EIF2B3, EIF4E, POLR3B, GTF2F2, RPL30, SDE2, NPLOC4, LTO1, PPP1R11, CLSPN, SBDS, YRDC, NPAT, PREB, MEPCE, PSMD1, SKP2, RBBP6, POLR2L, METTL14, RSL1D1, NAPA, H2BC9,
NUP133, SF3B2, SAP30BP, RPS8, RPS5, TMSB4Y, TOP1, TRAPPC11, TNPO3, RPL7A, RPS16, EIF2B2, ATP6AP1, NXF1, CDK2, CWC22, KPNB1, GPN2, SMC1A, ATP6V1E1, COPS6, BCL2L1, NCAPG, NUF2, ATP6V1H,
BRF2, CENPW, THOC3, MYC, PPP1R7, MCM2, NUS1, RUVBL1, PPP1CB, GTF3A, CENPM, LTV1, UFD1, H2AC17, EIF3I, MTREX, RPS27A, PMPCB, TAF6, YKT6, DHX8, TAF1, HCFC1, DDX54, PSMA4,
MFAP1, FDX2, EIF3F, THOC5, PPAT, TRAPPC3, WWTR1, DHX37, PRELID1, POLE, ZNF407, PHB2, PPP1R2, RBM25, GBF1, TFRC, RAC1, CHERP, RACK1, TOMM70, UBB, PRPF18, CDC123, ARPP19, SMC4,
CCT7, PLRG1, HAUS3, TFIP11, SF3A2, UBA52, HSPE1, DDX10, VCY, TBC1D3F, NUP58, RPL10A, TRIM49D1, SF3A1, NCBP2, RPS24, RPL17, RFC2, HGS, SNRNP70, H2AC14, CTCF, SEH1L, PSMD2, TRAPPC2,
ZMAT2, RCC1, CDC73, RPS9, NIFK, RBM17, INTS3, RPL7, ENY2, AHCTF1, DCP2, PNPT1, EWSR1, ETF1, SNRPB, IPO11, SFPQ, RPLP2, TUBA1C, NSL1, GPN1, POLD3, COPZ1, UBA6, PSMD7,
SIN3A, NSA2, SKIC8, TMED10, RRM2, RAD17, CPSF2, PSMC1, PFDN2, SACM1L, SSRP1, MED20, RPS13, LUC7L3, TOPBP1, PPIL4, XPO1, PRPF4, BRF1, RNPS1, TUBGCP3, KRTAP9-4, MED17, RHOQ, UBE2D3,
DNAJC17, CENPK, KANSL2, RPL4, DUXA, CENPE, CFAP298, SRPRA, RPL27, SLC9B1, CDC6, H2BC11, DDX23, PRPF38B, EIF1, RPL13A, RPL26, CSNK1A1, MDN1, WDR7, SDAD1, MED22, CCNB1, SART1, POLA2,
TMEM183A, BUB3, OBI1, PSMA1, ZNF830, H2BC6, SMC3, TUBGCP4, UBAP1, HMGCR, PRMT1, TBCB, POLE2, EIF5B, RPL22, RPS6, ATP6V1D, ATP6V1G1, ATP6V0B, CENPN, ZNF207, RBMXL1, SLC4A7, LONP1, ALG10,
RBM48, TBL3, PWP2, DPY19L4, UBE2N, DEFB128, BUD13, UTP20, SOD1, SGO1, FECH, RFC3, BCLAF1, LRR1, TARDBP, PIK3C3, DHX16, SEC13, TIMELESS, SCD, AP2M1, RINT1, KRTAP4-11, H3C13, GPS1,
MPHOSPH10, SMG1, NUCLEOLIN, SMC2, WDR43, TPT1, TBP, HARS1, EIF3C, KARS1, TAF12, FMC1-LUC7L2, ISY1, YPEL5, HSPA8, POLA1, LCE1A, MAK16, UAP1, EIF4G2, ARGLU1, DHFR2, PRP4K, NUP85, PDRG1,
ZNF37A, KANSL3, PSMD13, CYP2C18, UBA1, OGT, EBNA1BP2, IMP3, ARL2, EIF6, SUCLA2, ADH5, PRDX3, RB1CC1, GRB2, SMNDC1, RPLP0, EXOSC3, NAA20, DAD1, TAF1B, DDX41, RAMAC, RFC4, DDX46,
DENR, EIF2B5, EAPP, MED30, TIMM17A, MED9, HDAC3, PTMA, SUGP1, PHB1, KRTAP5-10, ZNHIT2, TIPIN, TCOF1, SENP6, H3C14, SAP18, RPL38, VPS13D, TRPM7, TIPARP, KANSL1, CDC5L, PPP4C, ZNF335,
MAD2L1BP, EXOSC9, PCBP1, CDK11A, EIF5, H2BC4, CMPK1, TOP3A, SRRM1, RNGTT, ACOX1, RPAIN, RPL36A, PITRM1, POLR3E, RIOK2, MIS12, H3-4, TUBG1, ACVR2A, LYRM4, NUP205, POLR2I, SON, SDHC,
MASTL, CARS1, UTP15, COXFA4, EPRS1, AFG3L2, TCERG1, GAK, CHAF1A, ANAPC4, NRF1, WDR70, XRN1, POLR3K, DBR1, GARS1, GOSR2, ZC3H8, RNPC3, TANGO6, PAM16, NCAPH, UBE2M, NDC80, NCAPD2,
DHX38, YTHDC1, MARS1, IL18, INTS4, SBNO1, XRN2, NVL, WAPL, TCEAL7, CFLAR, TRAPPC5, PRPF6, SMAD4, RPGRIP1L, HAUS8, PPP2R1A, FBXW11, PICALM, RPA2, GABPA, SEC22A, IFITM3, MED27, RNMT,
ANAPC5, EIF2S1, PPP1R10, ATRIP, WDR12, ATP6V1F, DCTN5, UTP6, NAT10, HMGB1, PABPN1, GINS2, CDC37, CDC40, USP1, PIGC, DDOST, CDK7, FBL, BUD23, USP8, CUL3, CAPZB, U2SURP, DEPDC1,
TARS1, PGAM1, FIS1, GNL3, ACTR6, RBM39, H2AJ, YAE1, H2AC16, SRBD1, DDX47, NUP50, BUB1B, ADAM21, TUBGCP5, ZC3H13, SNRPB2, SUPT16H, LSM6, STX5, PTMS, POLR1C, VIRMA, SLC25A3, PRKACA,
RPL24, TWF1, CCT5, ELOB, EXOSC7, PCBP2, SNAPC3, MFN2, HAUS6, HYDIN, TIMM13, DDX59, AZI2, HAUS7, TCP1, MCRS1, SLU7, CACTIN, C1D, VARS1, ATP5MG, NMD3, SPDL1, KRTAP5-6, C2orf76,
SYMPK, PEX3, PABPC1, AATF, TINF2, NXF2, ARCN1, GMNN, POLR1H, INO80, PIGY, MED14, CRCT1, MCMDC2, PPP1CA, TRIM48, SKA1, SCGB1C1, NUDT4, DSTN, COX17, ANAPC2, CENPC, FKBP3, PAF1,
NUP214, HAUS2, NOM1, CHAF1B, UTP11, PGD, STRAP, PAXBP1, MRPS21, POLR1B, FCF1, SRP9, POMP, SNAP23, PDCD11, DDX5, CRCP, UTP25, H2AC4, HSCB, MCM4, MZT1, DBF4, RCL1, GABPB1,
ZFC3H1, NFYC, UQCRB, PDPK1, VPS36, STX4, COX7B, S100A7A, SEC61G, PIGB, ZNG1C, BCAP29, FARSB, ATP5PO, CNOT7, POLR3C, SUGT1, TXN, SLC25A38, NAA15, THOC7, ESS2, HSBP1, MTOR, ARFIP1,
BIRC6, BUB1, RPAP2, RPS10, SMG7, TUBB4B, ZNG1A, TAF5, AARS1, NT5DC1, RBM8A, FXN, MAD2L2, SMAGP, NFYB, PIP5K1A, WDR74, PLGLB2, UGT1A6, HEATR1, HIGD1A, NUP107, RNF181, ODF2L, GRPEL1,
MIX23, CHMP7, REDIC1, ZNF528, ZNF98, MCPH1, WDR77, NT5C3A, PRKRA, OCIAD1, DPH3, GSDMB, BRIX1, KRR1, ZNF285, SRP72, PHF5A, WFDC9, PPP4R2, CHD4, AP1S2, ITGB1, YWHAE, CDCA8, MFN1,
CIAPIN1, ECT2, CCDC90B, PNN, GGTLC2, LRRC28, SNAPC4, COX7C, TUBGCP6, EIF4A1, RIOK1, FGFR1OP2, NUP54, BRD7, USP10, RFK, AKR1B15, NUP98, KIF20A, NOP16, NXT1, ZNF593, IARS1, FSAF1, TOMM20,
AP2S1, INTS1, GUK1, SSX4, PCF11, NAA50, GMPPB, PRPF40A, CTDSPL2, KRTAP5-11, CTNNBL1, HNRNPU, SPCS1, CDC42, RPF2, NUP155, CIMAP3, ACTL6A, DR1, PRAMEF5, RPS25, YME1L1, OTUD4, POP5, NOP14,
ANAPC11, HAUS4, KRTAP9-6, WDR82, ANLN, SSX2, WDR5, WBP11, CDK9, NAA16, KRTAP5-1, QARS1, DDX20, ARID4B, NCKAP1, VEZF1, SNAPC1, PPP1R15B, PCDH11X, ELL2, UXT, COPG1, PSMG3, PDCL2, SPATA31A6,
GOLGA6B, ZBTB11, ARPC4, UTP3, UBE2V1, USP18, PNO1, NELFA, PLAC9, ARMCX6, AKTIP, CCNG1, H2AC18, XAGE3, ACTR10, HNRNPM, POGLUT2, RNF145, H2AC20, DNAJA1, GPN3, VMP1, OPA1, EEF1AKMT1, U2AF2,
SSX3, CEBPZ, CDC26, HSD3B1, CCNH, CXCL11, GTF3C3, TIMM44, FGFR2, SRSF11, CRIPTO, RILP, POTEM, SLC39A10, PSMD8, ERCC2, ATXN7L3, GINS4, FCGR1BP, NOP56, TEFM, SCAP, VPS52, SS18L2, MRPL34,
NOL10, AAMP, LAS1L, MTRF1, ARHGAP11A, ABHD10, NUP62, DIMT1, TGIF1, FAR2, CHTOP, FNBP4, FAIM, EEF1B2, ZNF236, RRP7A, MBOAT2, CD58, TP53RK, CTDNEP1, RHEB, UCHL5, SNAPIN, DNAI4, HSPA5,
RAE1, 729574, EXOSC6, H3C11, ZNF69, MRPL41, RTF1, MRPS14, SPCS3, NBAS, RDM1, MANF, ZC2HC1A, POTEG, ZNF83, METTL15, LETM2, PFDN1, FAM76B, RBBP4, CLASRP, HIGD2A, DDX49, USP12, INIP,
CENPI, ARMC2, ZPR1, RIC1, RFC1, CDCA3, SUDS3, KDM5B, ZNF273, MRPL43, TOMM40, TFEC, ZFP42, GTF2H1, CHCHD4, DYNC1H1, NDUFB9, UBE2C, ADGRG4, CDCA5, PNISR, PDS5A, NRBF2, CHMP3, INTS8,
KRTAP21-1, FARSA, GTF2F1, DNAJC9, UBR5, SMC5, ARHGAP29, LIN9, EXOSC1, RPL12, WDHD1, H2BC13, SETD1A, DEFB118, BAMBI, NOAZFP, NFS1, SRRT, BANP, DEXI, CIAO2A, TAF10, RBMX2, GGTLC1, RARS2,
BACC1, FCGR1A, LCE1F, POP4, RTL8A, COPE, AKR1D1, NASP
